Gene set: Sex Chromsomes Affect Autoantigen GSE121292 1
Species: Mus musculus
Database: Enrichr library RNAseq Automatic GEO Signatures Mouse
Study: GSE121292
Set type: genes differentially expressed between conditions of a GEO RNA-seq study

Up-regulated or higher (250):
Ttc7, Rasgrf2, Cdc25b, Rab25, Slc5a2, Npepl1, Arhgap29, Lypd6b, Endov, Ccsap, Rpl36a-ps3, Mtg2, Cdr2, Dph1, Slc7a6os, Jade2, Nle1, 4930523C07Rik, Spdya, Rcc2, Prodh, Rnf150, Trav6-7-dv9, Fam89a, Cd40lg,
Gm10036, Dhx33, Mtss1, Mettl2, Gm2223, Npr3, Zpbp, Prss53, Ptgfrn, Elp1, Mmp15, Bckdhb, Pold2, Ifi203, Msto1, Adgrf3, Bend6, Grwd1, Rpl17-ps8, Pbdc1, Dnah12, Eif2s3x, Gpn1, Slc7a6, Atp1b1,
Dgcr2, Abtb3, Nfam1, Samhd1, Trbv15, Hmgxb3, Eral1, Sigmar1, Gm26992, Adh1, BC021614, BC025920, Tcaf1, Gm14048, Urb1, Rcsd1, Mboat1, Slc16a10, Usp10, Hoxa5, H2-Ob, Zfp36l1, Gm5466, Wnt16, Timm9,
Yars2, RP24-445L16.4, Sdad1, Timp2, Lrrc24, Kdm6a, Sgsh, Trio, Gm13340, Trav13-1, Wiz, Il16, Cbx4, Zmynd8, Csf2ra, Get1, Parp16, Fam78a, Polr3d, Sema3d, Vwa3b, Pdcd11, Hoxa7, Mks1, App,
Izumo4, Rab11fip4, Metap1d, Rhbdd2, Pbld2, Nhlrc1, Wdr73, Nod1, Wdr4, Ankrd28, Il27ra, Adam4, Pdf, Asxl1, Vars2, Ooep, RP23-41B18.5, Zfp36l2, Kdm5c, Stambpl1, Mical2, Pde11a, Faxc, Kcnip3, Zfp831,
Cd101, Gm5134, FUT10, BC017158, Tgfbr3, Igsf3, Abt1, BC100451, Abcg3, Mcat, Wdr77, Obi1, Sycp1, Mecr, Tmco4, Rce1, Gm12183, Gm9670, Lrrc8c, Dis3l2, Cd84, Vars1, AA414768, Mdn1, Ftsj1,
Sack1f, Pprc1, Tbc1d5, Klhl6, Sema4a, Aldh1l1, Galnt9, Slc9b1, Endog, Orai2, Tmprss13, Cand2, Spr, Fxn, Smyd5, Det1, Tsen15, Rin3, Surf6, Trav7-3, Sh2d3c, Tspan15, Jrk, Dntt, Spata13,
Med26, Rpsa-ps5, Itfg2, Ctdsp2, Ccdc9b, 4930426L09Rik, Capn3, Heatr3, H2bc27, Dag1, Zcchc4, Adpgk, Them4, Fasn, Smpd5, Ppan, Pofut1, Spo11, Asap1, Gm4835, Nt5c3b, Trbv13-1, Rps18-ps3, Xylb, Cers6,
Btbd2, Ptpra, Cdc50c, Osgep, Btbd8, Tbc1d25, Slc26a8, H3f3c, Lypd1, Minpp1, Dmd, Cluh, Iqgap2, Btc, Carm1, Cdc42se2, Ppie, Msrb2, Awat2, Rdh5, Nprl3, Rpap1, Zfp36, Supt7l, Gm5124,
Mettl27, Mlh1, Atp6-ps, Tysnd1, Ddx51, Tha1, Tfcp2, Gucd1, Trav14-2, Itih5, Cwf19l1, Rpl12-ps1, Gm15599, Reg2, Exosc7, Trmt61a, Art5, Eef2k, Eef2kmt, Junb, Pts, Ccdc62, Rhno1, Pmel, Dhx40

Down-regulated or lower (250):
Homer3, Chchd3, Ubl3, Gm12669, Atxn1, Sfmbt1, Pnrc2, Gja1, Man2a1, Lilrb4b, Gm13370, Lig4, Ccdc102a, Trim30d, Aldh4a1, Serpine2, Polr1d, Zfp385a, Zfp958, Gsn, Tnfsf4, Rsph9, Tm7sf3, Tnfaip2, Tlr7,
Hipk2, Spib, Ptgs2, Npc2, Praf2, Gm10240, Igkv10-96, Mapk12, Atp6v0a1, Hacd2, Csgalnact2, Sesn2, Kctd12, Marcks, Ppfibp2, Mef2b, Sack1h, Eif2ak3, Gm14325, Thbs1, Tbc1d8, Ccng1, AIM1, Unc80, AK010878,
Prrg4, Ppp2r5b, Mxd1, Eno2, Zmat3, Atp6v1g1, Fas, Il4i1, Epas1, Tle2, Ercc5, Afdn, Bcl2l12, Fchsd2, Nipal4, Cdkn1a, Fxyd7, Bloc1s2, Dnm3, Dnm1, Sord, Ddx3y, Nphp4, Fuca1, Rsad2,
Hdac9, Rubcnl, Mdm2, Sdc3, Gpr171, Ecm1, Cpt1c, Prps2, Erp44, Glipr1, Chp1, Slc35d1, Pde8a, Tcirg1, Prr18, BC023105, Kdm5d, Mtmr6, Dact3, Dnajb14, Lpin1, Rab31, Psrc1, Mybl1, Dhrs1,
Lpp, Chmp5, Rnft2, Cbs, Ccdc28b, Swap70, Rdh12, Msl3, Slc37a2, Plpp6, Trim7, Osgin1, Slc19a2, Tomm7, Oxct1, Gm12168, Fam43a, Gabarap, Natd1, Setbp1, Sp6, Inka2, Tnfsf8, Isg20, Zfp365,
Dennd10, Cnr2, Serpinb9, Dcun1d3, Arhgef12, Aen, Trafd1, Prnp, Rab6a, Sugt1, Igsf23, Map3k20, Maged2, Dcxr, Tmem167b, Pianp, Homer1, Cst7, Gm20900, Dnajc18, Agtpbp1, Pilra, Snx9, Ifi205, 2310061I04Rik,
Dennd2c, Senp1, Phlda3, Hspa1a, Naip5, Ddx43, Perp, Srp72, Ckap4, Abcb1a, Zfp750, Dctn4, Tmx2, Prcp, Pltp, Fat1, Bax, F830016B08Rik, Ei24, Chek2, Sh2d2a, Atp13a2, Itgb3, Macir, Phlpp1,
Gm43720, Erich1, Tex15, Tax1bp3, Clic5, Tmem43, Tafa3, Ftl1, Esrra, Slc7a8, Dnase2a, Hccs, Gm6485, Slc37a3, Bivm, Tgfb2, Commd3, Bhlhe41, Clec2g, Tiprl, Ighv1-81, Exoc4, Cox6b2, Atn1, Nectin4,
Fam50a, Dtx1, Eif2s3y, Shisa8, Efnb3, Umad1, Fcgbpl1, C3, Gm10638, Arl8a, Abcb1b, Rubcn, Sulf2, Csf2rb, Cdc42bpg, Ctsh, Csnk1g1, Gm5460, Tmsb4x, Pdcl, Ulbp1, Mreg, Gm8250, Adam11, Rhbdd3,
Zfp768, Bcar3, Rnasek, D630039A03Rik, Il6, Tm6sf1, Uty, Smagp, Syt12, Cfap119, Glo1-ps, Abhd4, Spsb1, Ptp4a3, Ap4m1, Scn3b, Gm8752, Gm45234, Cxcl3, Hscb, Cacnb3, Nkiras2, Tmt1a, Rrbp1, Tmem140
